Gene set: Oncogenic Kras Recruits Expansive GSE158221 1
Species: Mus musculus
Database: Enrichr library RNAseq Automatic GEO Signatures Mouse
Study: GSE158221
Set type: genes differentially expressed between conditions of a GEO RNA-seq study

Up-regulated or higher (250):
Slc12a2, Shbg, Mex3a, Nat10, Ss18l1, Zfp971, Adar, Pcdhga9, Zscan30, Zfp780b, Aen, Rbm14, Gm15953, Zkscan3, Pisd-ps1, Zfp57, Chrna1, Arap3, Fubp1, Cyp21a1, Nisch, Dagla, Rnf31, A630076J17Rik, Mtcl1,
Zfp882, Zfp329, Spaca6, Zbtb37, Ttll4, Zfp704, Pcdhgb4, Mettl3, Slc7a7, Fads3, Trp53tg5, Acot1, Zfp318, Cdh6, Mrpl50, Zfp619, Pcdhga8, D630003M21Rik, Zfpm1, Hacd1, Shc2, Slc4a3, Zfp369, Six5, Gtf2i,
Zfp266, Tmem253, Zfp219, Pcdhga12, Zmat3, Msantd2, Crim1, Gm28557, Sat2, Shisa6, Nr1h3, Adam1a, Zfp422-ps, St8sia3, Mycn, Tbxas1, Myef2, Fam120c, Rhbdl1, Lmf1, Zfp607a, Col27a1, Ogt, Ugt1a2, Gm17709,
Sim1, Zfp322a, Palmd, Inpp4a, Zbed4, Sox4, Gm4631, Gm8113, Atat1, Gata6, Zfp560, Gm44245, Dnase1, Entrep3, Mzf1, Atf7ip, Bcorl1, Zfp442, Zfp697, AC149090.1, Gm11425, Hrh1, Sox11, Cym, Maml2,
Gm28551, Cpsf4l, Ddx17, Ints6, Slc7a6, Slc39a10, Bche, Lcmt2, Gm10401, Vmn2r29, Ano8, Pou3f2, Slc26a2, Gimd1, Akr1c12, Rab27b, Hmgcll1, Pcyox1l, Ivns1abp, Sytl5, Zfp932, Onecut2, Zfp1006, Pcdhga5, Gm11841,
Gm12607, Mtg2, Rbm4, Dnaaf9, Zbtb26, Rtn4rl1, Samd5, Gm15011, Ncoa5, Atp1b2, Hmbox1, Zfp760, Gm18190, Tial1, Tasor, Foxa2, Tsc22d1, Mapk1ip1l, Lpar6, Pla2g4a, Ttc14, Naa16, Spef1, Gm2381, Pcdhgb5,
Ino80, Ffar4, RP24-77E13.10, A730015C16Rik, Gm11688, Zfp966, Zfp1009, Igip, Dcp2, Gm15366, Gm13315, Gm379, RP24-77E13.4, Tcf7l2, Gramd1b, Hnf4a, Gm13199, Gm14226, Stx16, Zfp397, Rad52, Atp6v1g2, Gm14391, Zfp738, Kitl,
Tmem164, Slfn10, Mfrp, Dzip1l, Runx2, Supt3, Pcdhgb6, Slc29a1, Ccdc25, Thbs4, Ralgapa2, Gm14295, Cacna1h, Hipk2, Rbm15, Ocel1, Lrrc8c, Crp, Aldh2, Smarcad1, Slc2a4rg-ps, H2bc23, Wdr97, Kpna2, Snapc3,
Pla2g4b, Prok1, Fastkd5, Obi1, Gm12564, Gm15636, Pcdhgb8, Gm20696, Gm15495, Chsy3, Slc24a5, Adgra3, Megf10, Mog, Amigo1, Pprc1, Rbp4, Zswim3, Trmt1l, Antxrl, Tmtc4, Stc1, Acp6, Scara3, Zfhx2,
Rbm12b1, Zbtb6, Ttr, Frrs1, Tdrd1, Pabpn1, Trim58, Rfx3, Lrrc4, Tmppe, Ppp4r1l-ps, Sall2, Gm26587, Pura, Rbm12b2, Cldn2, Nfya, Gm18988, Zbtb20, Tia1, Gm11362, Senp7, Gm13510, Slc17a4, Tnfrsf22

Down-regulated or lower (250):
Aatk, Acacb, Acap1, Acsl1, Adam8, Adhfe1, Adtrp, AI429214, Akap12, Alox5ap, Amy1, Ankib1, Ankrd29, Anxa1, Apoe, Arf1, Arg1, Arg2, Arl11, Bnc1, Asprv1, Ass1, Atox1, B3gnt7, Baiap2,
Batf3, Bmp6, Brdt, Bst1, Btg2, Camkk1, Casq2, Ccdc122, Ccdc3, Ccl3, Ccl6, Ccrl2, Cd163, Cd177, Cd68, Cd93, Cda, Ces2c, Cfh, Chil3, Chmp2a, Chmp6, Cited2, Cldn1, Clec10a,
Clec4d, Clec4e, Coq8a, Csf2rb, Csf3, Csrnp1, Cstb, Cstdc4, Scp2, Cxcl2, Cyp4v3, Dact2, Dbf4, Ddx5, Ddx52, Dgkh, Dock7, Dusp1, Dusp14, Dusp2, Dynlt1b, Eif4a3, Emp2, Engase, Nbl1,
Epb41l2, Ero1b, Errfi1, Espn, Faf1, Fam217b, Fgd2, Fhdc1, Fos, Fuca2, Gadd45b, Galnt6, Gas7, Gata2, Gdnf, Gfra4, Glrx, Gm10259, GM10800, Gm2a, Gm8494, Gosr2, Gpcpd1, Gpnmb, Gpr65,
Gpr87, Grb2, H2-K2, H3f3b, Hebp2, Hdc, Hip1, Htra3, Igkv1-110, Il1b, Il1r2, Il6ra, Inca1, Inpp5d, Irf1, Itga7, Itgb7, Itih5, Jaml, Jazf1, Klf15, Klhl6, Kpna2rt, Lilrb4a, Lilrb4b,
Lipg, Lpxn, Lrp13, Lrrn4cl, Lsm12, Marco, Mcemp1, Med12l, Med30, Metrnl, Mlf1, Mpdu1, Mrnip, Mrps6, Mt1, Mt2, Myo3a, Nim1k, Nkiras2, Nlrp3, Notch3, Nploc4, Npr1, Nptxr, Nr4a1,
Nr4a2, Osm, Osr2, Ovol1, Pak3, Pals2, Pcsk9, Pdcd6, Pdk2, Pgs1, Plau, Plcg2, Plek, Plekhg5, Plk3, Ppp1r15a, Ppp2r2c, Prkch, Prss23, Psmb3, Psmd3, Pstpip1, Pstpip2, Ptafr, Pttg1ip,
Rab5c, Rap1b, Rcan2, Rev3l, Rgs1, Rhpn1, Rnd2, Zfp36, Rnf149, Rnf157, Rnf19b, Rpl19, S1pr4, Sash1, Scpep1, Sla, Septin9, Sgk1, Sh2d1b1, Sh3bgrl3, Siglec1, Sik1, Sirpb1c, Slc5a3, Slpi,
Smpdl3b, Sntg1, Snx9, Spag17, Spink2, Spns2, Spry1, Srgn, Stat3, Stk17b, Stra6, Supt4a, Susd4, Suz12, Swap70, Syde2, Tanc2, Tent5b, Tiparp, Tlk2, Tmem252, Tmsb15b1, Tmsb15l, Tnn, Trem1,
Trim16, Trnp1, Trp53, Ttc7b, Ttc9, Uaca, Ubald2, Ubc, Ulbp1, Unc119, Unc93b1, Utp18, Vamp3, Vav1, Vsir, Vta1, Wbp2, Wdr45b, Wnt11, Wnt7b, Zbtb16, Zbtb32, Zfand4, Zkscan17, Zkscan6
